Gene set: CPC006 HT115 6H-BRD-K81473043-0.35
Species: Homo sapiens
Database: Enrichr library LINCS L1000 Chem Pert
Set type: genes differentially expressed after treatment with a drug or compound
Resource: https://clue.io/

Up-regulated or higher (85):
- ADD3 (adducin 3)
- AGER (advanced glycosylation end-product specific receptor)
- ALPG (alkaline phosphatase, germ cell)
- APBA1 (amyloid beta precursor protein binding family A member 1)
- ATN1 (atrophin 1)
- ATP5MJ (ATP synthase membrane subunit j)
- ATXN2L (ataxin 2 like)
- BEX4 (brain expressed X-linked 4)
- BMP10 (bone morphogenetic protein 10)
- BORA (BORA aurora kinase A activator)
- C1orf35 (chromosome 1 open reading frame 35)
- CALU (calumenin)
- CCL17 (C-C motif chemokine ligand 17)
- CCND1 (cyclin D1)
- CD24 (CD24 molecule)
- CDX4 (caudal type homeobox 4)
- CEP68 (centrosomal protein 68)
- CLU (clusterin)
- COCH (cochlin)
- CYB561 (cytochrome b561)
- CYP2E1 (cytochrome P450 family 2 subfamily E member 1)
- DICER1 (dicer 1, ribonuclease III)
- DOCK6 (dedicator of cytokinesis 6)
- DPF2 (double PHD fingers 2)
- DTNA (dystrobrevin alpha)
- DUSP6 (dual specificity phosphatase 6)
- EFCAB14 (EF-hand calcium binding domain 14)
- EHD1 (EH domain containing 1)
- ENSA (endosulfine alpha)
- ERBIN (erbb2 interacting protein)
- FAM234B (family with sequence similarity 234 member B)
- GATA2 (GATA binding protein 2)
- GSDME (gasdermin E)
- HAVCR1 (hepatitis A virus cellular receptor 1)
- HAX1 (HCLS1 associated protein X-1)
- HBB (hemoglobin subunit beta)
- HFE (homeostatic iron regulator)
- HIF3A (hypoxia inducible factor 3 subunit alpha)
- HMGN5 (high mobility group nucleosome binding domain 5)
- HMOX1 (heme oxygenase 1)
- IARS2 (isoleucyl-tRNA synthetase 2, mitochondrial)
- ID3 (inhibitor of DNA binding 3)
- IGHM (immunoglobulin heavy constant mu)
- IL13RA1 (interleukin 13 receptor subunit alpha 1)
- ITGA2B (integrin subunit alpha 2b)
- ITGB1BP2 (integrin subunit beta 1 binding protein 2)
- ITGB5 (integrin subunit beta 5)
- ITGB6 (integrin subunit beta 6)
- KAT8 (lysine acetyltransferase 8)
- KDM5B (lysine demethylase 5B)
- KIAA0509
- KIAA0513 (KIAA0513)
- KLHL27 (kelch like family member 27)
- KRT31 (keratin 31)
- LAMB4 (laminin subunit beta 4)
- LDLRAP1 (low density lipoprotein receptor adaptor protein 1)
- LMF2 (lipase maturation factor 2)
- LOX (lysyl oxidase)
- LPGAT1 (lysophosphatidylglycerol acyltransferase 1)
- MACROH2A1 (macroH2A.1 histone)
- MEAK7 (MTOR associated protein MEAK7)
- MELK (maternal embryonic leucine zipper kinase)
- MIA2 (MIA SH3 domain ER export factor 2)
- MOG (myelin oligodendrocyte glycoprotein)
- NOX4 (NADPH oxidase 4)
- NQO2 (N-ribosyldihydronicotinamide:quinone dehydrogenase 2)
- NRXN2 (neurexin 2)
- P2RY13 (purinergic receptor P2Y13)
- PCLAF (PCNA clamp associated factor)
- PHGDH (phosphoglycerate dehydrogenase)
- PNLIPRP2 (pancreatic lipase related protein 2 (gene/pseudogene))
- POU4F2 (POU class 4 homeobox 2)
- PPP2R5A (protein phosphatase 2 regulatory subunit B'alpha)
- SOX4 (SRY-box transcription factor 4)
- SULT1E1 (sulfotransferase family 1E member 1)
- TAPBPL (TAP binding protein like)
- TMT1A (thiol methyltransferase 1A)
- TRIM44 (TRIM family member 44)
- VIPAS39 (VPS33B interacting protein, apical-basolateral polarity regulator, spe-39 homolog)
- WDR7 (WD repeat domain 7)
- YWHAB (tyrosine 3-monooxygenase/tryptophan 5-monooxygenase activation protein beta)
- ZNF783 (zinc finger protein 783)
- ZNHIT2 (zinc finger HIT-type containing 2)
- ZNHIT3 (zinc finger HIT-type containing 3)
- ZNHIT6 (zinc finger HIT-type containing 6)

Down-regulated or lower (51):
- ABHD2 (abhydrolase domain containing 2, acylglycerol lipase)
- ACTL8 (actin like 8)
- ADM (adrenomedullin)
- ALOX5AP (arachidonate 5-lipoxygenase activating protein)
- AMDHD2 (amidohydrolase domain containing 2)
- ANXA11 (annexin A11)
- APOC4 (apolipoprotein C4)
- ARID5B (AT-rich interaction domain 5B)
- ARL4C (ARF like GTPase 4C)
- ASGR2 (asialoglycoprotein receptor 2)
- ASH1L (ASH1 like histone lysine methyltransferase)
- ASMTL-AS1 (ASMTL antisense RNA 1)
- ATF6 (activating transcription factor 6)
- ATP13A1 (ATPase 13A1)
- ATP6V0E1 (ATPase H+ transporting V0 subunit e1)
- BRCA2 (BRCA2 DNA repair associated)
- BZW1 (basic leucine zipper and W2 domains 1)
- C6orf62 (chromosome 6 open reading frame 62)
- CA1 (carbonic anhydrase 1)
- CCDC85C (coiled-coil domain containing 85C)
- CCNB1 (cyclin B1)
- CHRNG (cholinergic receptor nicotinic gamma subunit)
- COA3 (cytochrome c oxidase assembly factor 3)
- CROCCP2 (CROCC pseudogene 2)
- CYLD (CYLD lysine 63 deubiquitinase)
- DDIT4 (DNA damage inducible transcript 4)
- DDX10 (DEAD-box helicase 10)
- DHRS12 (dehydrogenase/reductase 12)
- E2F2 (E2F transcription factor 2)
- ELK1 (ETS transcription factor ELK1)
- FAM162A (family with sequence similarity 162 member A)
- GBE1 (1,4-alpha-glucan branching enzyme 1)
- GGTLC2 (gamma-glutamyltransferase light chain 2)
- GNAS (GNAS complex locus)
- GPR22 (G protein-coupled receptor 22)
- GTSE1 (G2 and S-phase expressed 1)
- HEMK1 (HemK methyltransferase 1, mitochondrial release factors N(5)-glutamine)
- HK1 (hexokinase 1)
- HPRT1 (hypoxanthine phosphoribosyltransferase 1)
- IGFBP3 (insulin like growth factor binding protein 3)
- ITM2B (integral membrane protein 2B)
- JPT2 (Jupiter microtubule associated homolog 2)
- KLF3-AS1 (KLF3 antisense RNA 1)
- LHX1 (LIM homeobox 1)
- NOTCH1 (notch receptor 1)
- NPRL3 (NPR3 like, GATOR1 complex subunit)
- NRSN2 (neurensin 2)
- PSIP1 (PC4 and SRSF1 interacting protein 1)
- RAB11FIP2 (RAB11 family interacting protein 2)
- SOCS2 (suppressor of cytokine signaling 2)
- ST7 (suppression of tumorigenicity 7)
